ZK-93426
Homo sapiens, Enrichr library LINCS L1000 Chem Pert Consensus Sigs

Set type: genes differentially expressed after treatment with a drug or compound
Resource: https://maayanlab.cloud/sigcom-lincs/#/Download

Up-regulated or higher (249):
AADAC, ACKR3, ACTG2, ADAMDEC1, ADH1C, ADH5, ADIRF, AGTR1, APOB, APOC2, APOLD1, AREG, ARL6IP1, ARNT2, ARPC4, ATG3, ATP10B, ATP5ME, ATRAID, BCAR3, BCL11A, BEX1, CA12, CA2, CCL21,
CDC42, CDH1, CDH17, CDHR1, CEACAM1, CEACAM5, CEACAM6, CEACAM7, CEP170, CFD, CHGA, CHGB, CHP2, CKS2, CLC, CLCA4, CLTB, CLU, CNOT4, CNR1, COBL, COL5A2, COX7A2, COX7B, CPE,
CPS1, CRABP1, CST1, CTPS2, CXADR, CXCL12, CXCL14, CXCL5, CYB5R2, CYP2J2, CYTL1, DAXX, DCLK1, DEFA5, DLK1, DNAJA3, DNAJC6, E2F2, EEF1A2, EIF2S3, EIF5A, ELANE, ELF5, ELOB, ENOPH1,
ENPEP, ENTPD3, EPB41L4B, EREG, ERLIN1, F2RL1, FABP1, FABP4, FABP5, FCGBP, FERMT1, FEZ2, FGF13, FOXF1, FST, GAL, GCG, GNG11, GPA33, GPC3, GPX2, GPX7, GREM1, GRIA2, GUCA2A,
HEPH, HEY1, HMGA1, HOPX, HSD11B2, HSD17B2, IGF2BP3, IKZF1, INHBB, ITGA2, ITGB1BP1, ITPRID2, KCNJ2, KHDRBS3, KLHL23, KRT20, KRT23, KRT81, LEFTY1, LGALS4, LMO2, LOXL2, LSM5, MAB21L2, MAGEA3,
MALL, MAP7, MAPK13, MARCKS, MCAM, MCTS1, MEP1A, MISP, MMD, MPO, MPZL2, MRPL18, MRPS16, MRTFB, MT1E, MT1F, MT1G, MT1H, MT1HL1, MT1M, MT1X, MT2A, MTERF3, MTUS1, MUC2,
NCAN, NDUFB5, NFASC, NOLC1, NPTX2, NPY1R, NR5A2, NRN1, NSG2, NT5E, NTRK2, PABPC3, PADI2, PBLD, PCLAF, PCNA, PDCD4, PDGFD, PER2, PHLDA1, PIGF, PLK1, PLK2, PLP1, PLPP2,
PODXL, PPIH, PRG2, PRPS2, PRRC2C, PRSS3, PRTN3, RAPGEF5, RASSF2, RBM34, RBP1, RELB, RELN, RFTN1, RGS5, RND3, ROBO1, SAP30, SCG3, SDC1, SERPINA3, SERPINB5, SEZ6L2, SFRP1, SGCE,
SI, SLC12A2, SLC20A1, SLC25A15, SLC26A2, SLC26A3, SLC2A5, SLC38A1, SLC39A14, SLIRP, SNRPG, SOX10, SPINK1, SPINK5, SPP1, SPRR3, SRGN, SRPK1, SRPX, SST, STAP2, STC1, STC2, SYNM, SYT1,
TCIM, TCP1, TF, TFF3, TFPI, THOC7, TM4SF1, TMEM176A, TOX3, TP53I3, TPD52, TRIM14, TRIM24, TYRP1, UGT2A3, UGT2B15, UGT2B17, UGT2B28, USP7, VAMP8, VDAC2, XPNPEP1, ZG16, ZNF721

Down-regulated or lower (245):
NAPA, CD48, SH3GLB2, CYBRD1, CLIC3, G0S2, RIT1, SLC25A4, CDKN1C, IDI1, SVIL, LPAR6, TNFSF10, ALDH1A1, HOXB2, CKB, RCBTB2, CD99, CAPZB, MICU2, IMPA2, MICAL3, CLEC7A, NFATC3, SFRP4,
PDZK1IP1, HMG20B, MED15, TIMP1, SELL, ELN, KLK2, TNS1, IVD, YBX3, KRT7, GMPR, CIAO3, RNF130, WWC2, RXRA, SCGB1A1, PSAP, IRF7, FLRT3, ATP10D, LAMP3, ARID1A, ELP1, GPNMB,
GALNT3, TNIP1, USP18, GDF15, CPD, RHOB, FCER1A, HLA-F, LPXN, GPRC5C, HLA-B, CLEC4A, POR, SMAD1, ATP6V0D1, SELENBP1, RASGRP1, SC5D, STIMATE, ID4, NEK7, SNED1, ALG6, TGM2, EXT1,
APOBEC3A, CHP1, PGC, FHL1, HLA-DPA1, TKT, DUSP2, PELI2, LACTB2, CSAD, FRY, COG2, RNH1, PLD3, SFTPA2, NOX4, VAV3, GABARAPL1, UCP2, ACP5, SSBP2, JUNB, MS4A6A, ZNF106, INSIG1,
EMX2, SULF1, IDH1, MMP7, TSPAN13, IFI16, ACADVL, CDC42EP3, NR1H2, TMEM135, HMGCS1, ATP6V1D, FASN, CAPNS1, SSBP3, ACSL1, MTCH1, GPR65, CUEDC1, CAPG, DNTT, CS, DSP, CHI3L1, CUX1,
FADS1, ATP11B, RERE, P3H2, GABBR1, GSTA4, CYP1B1, HSPB7, ITGA6, BIN2, KDELR1, NXN, MARCKSL1, ALOX5, DAPK1, SORD, CST3, USP3, SPON1, PI4KA, DNAJB2, EPHX1, AKR7A3, POSTN, RNASE6,
NQO1, NR4A1, GAB2, MPP1, FADS3, ALDH2, SMAD7, ELOVL5, TENM1, PEPD, KCNJ8, AKR1C2, ITGBL1, PGD, GSAP, SPAG16, PCP4, SLC7A7, HLA-DPB1, GLO1, AAMDC, INHBA, LRRC15, ELF3, TJP2,
CASP10, TPM4, SYNE1, OSR2, SIRT3, CSTA, ALDH4A1, SCNN1A, PGGHG, WFDC2, SMCHD1, TPSAB1, YME1L1, ARG2, COMP, PIEZO1, NCF2, C5AR1, FCGR2B, DHCR24, RETREG1, ITGAM, DHCR7, TIMP3, DSTN,
CCR2, PBXIP1, FGR, MAPK1, SQLE, PNKP, COL16A1, NPC2, DEGS1, MLF2, PLXNB2, ITGA4, TNFRSF11B, CLASRP, NEFH, MAMLD1, AEBP1, TPD52L1, TSPAN1, ADAM10, TLR4, CHST12, MCOLN1, AKR1C3, FAP,
TACSTD2, PPP1R15A, IFI44L, SIDT2, STK38L, AKR7A2, G6PD, MRPS2, LCN2, HSPA6, NBL1, LSS, FGL2, SLC25A1, TPSB2, FADS2, HMGCR, LY6E, TM7SF2, TWIST1
